Organism: Homo sapiens
Source: Enrichr library L1000 Kinase and GPCR Perturbations
Set type: genes differentially expressed after knockdown, knockout, mutation or overexpression of the named gene
Resource: https://clue.io/

Up-regulated or higher (300):
MVP PPP2R2B IKBKB HTR3B UBFD1 PRPF6 SLC6A11 TMEM177 CD2 SPRED2 S100G SVEP1 DERL1 CPVL INSIG1 HOXA3 SLC12A4 GFRA2 TMPRSS2 ACKR5 SPN MINK1 SMPD3 DGKA GEMIN2
ADARB1 IGHMBP2 BAZ2A GPR37 DIAPH2-AS1 CBL PRMT2IP GLI2 HOXB5 ZNF263 GPR50 EIF3M DPYS ZNF440 MPHOSPH6 RNF39 LCE2B PPFIA2 BPY2 CDH18 SNCB AVPR1A GGTLC2 CDK14 RASGRP2
LZTS1 TACR1 SPTBN5 SMG7-AS1 GFER TRBV10-2 ETNK2 DNAL4 FGF6 KRTAP5-9 SERGEF TUB CSF2RA FRS3 PITX2 SH2D1A HDAC4 RPS10 SDHB GPR173 CBY1 ONECUT1 NDUFB7 FKBPL SKIC3
RGS6 PDE2A PCDH17 CDH6 MTSS2 PEF1 ABHD6 DPH2 LEP ILRUN VPS41 BDNF CHRD KRT75 LRRC36 ATG5 HSPG2 MTFR1 NELFE PCBD1 PCDHB12 CACNA2D1 AMBN SUMO1 RAB40C
KIF3B FARS2 HOXB9 S1PR1 KATNIP TOX4 DEF6 SDHC CTRL TMPRSS15 G6PC1 NUDT21 BAK1 ECH1 NOL12 NR0B2 KCTD17 HEMK2 VNN1 SARDH CADM3 HAB1 MT2A CENPT RNF40
KLK15 TXLNA LINC01558 CD27 POLR1C RAB31 ADAM11 CLCN7 MAK MT1E ST20 LRRC61 TEX13B MTHFR KIR2DL2 MT1X SEPTIN4 FRMD1 FASTKD4 AOC4P NRXN1 CXCR5 VAX2 KCNK5 NABP2
C1QTNF1 ATN1 GSTZ1 ANP32B NT5C GSTM4 WDR59 GSTA3 SERPINF2 EMILIN2 IGFALS IL25 BBOX1 SLC9A3 HACL2 RALYL LSM2 P2RX2 PLD2 GNAO1 SPINK4 LARP7 MYO3A SPANXC ABCD4
IBTK ADGRL1 PIP5K1A CT55 ERN1 BRAF SH3GL3 GOT1 KCNJ5 HDAC5 AGRP COLEC12 BTN2A1 PCIF1 UBXN2B TSC22D3 PSME3IP1 RASGRF1 HOXD3 STOML1 VPS11 EIPR1 NEUROD1 PRKN TNPO3
STK10 SMAD5-AS1 NIPAL2 OR5I1 HR ASIC4 KCNIP2 RLBP1 TMEM160 KLHL11 CACNA1E RNF126 FMR1 CBLN1 GRIN2D PCDHA5 ADRA2C ULBP1 EPPIN C11orf16 LMF2 APOL5 ST6GALNAC5 THAP7 TBX10
ARHGAP35 AMN GGA1 DOCK6 VPS45 RAB3GAP2 SSRP1 MAP1A CIITA PDE11A RUNDC3A NEMF MRTFA MRPS18B SLC20A2 SCN3A NCK1 PKLR RPL9 SLA INO80B CRHR1 PNMA2 CC2D1A PAK3
MOK THRB AANAT HFE WTAP KIF5C FSHR MCHR1 KCNIP1 LIPE HCRTR1 PHYHIP ABO STAM2 CHAT KNOP1 LCK ADAM19 CRB1 HLA-DRB6 HNF1B CHPF GRIK4 CDKL5 QRSL1
PCID2 BCL2L2 MT1G IQSEC3 PLSCR1 ANGPTL8 IL16 NDUFAB1 PANK4 MRPL35 PDE1B ETS1 GP1BB SCT FAM76A MAP4K1 PEX5 TRAPPC6A MKRN7P GRM1 OMG SHC3 KRT83 SRY MAS1

Down-regulated or lower (300):
AARSD1, ABCC10, ABTB2, ACTB, ADAM23, ADH7, AMOT, ANKMY2, ANKRD7, AQP4, ARHGAP11A, ARID4A, ARL2BP, ASAP1-IT1, ATF4, ATP5MJ, AVIL, BBS7, BCR, BMAL2, BUB3, CABP5, CANT1, CBX5, CDC20,
CDC25A, CDC25B, CDC25C, CDC40, CDKAL1, CEP76, CHD9, CHERP, CLCN1, CLN5, CLSTN1, CNOT9, CNTLN, COA1, CPLX2, CR1, CRCP, CRTAM, CRYBA2, CT62, CTCF, CTLA4, CXCR3, DCP1A, DDX19A,
DDX47, DDX49, DGKE, DIAPH1, DLC1, DLX2, DNM1, DOCK5, DPY19L1P1, DSCC1, DTL, DTNB, DYNC1LI1, EDDM3A, EEF1D, EEF1E1, EIF3F, EIF4G2, ELF1, ELK4, EMSY, ENPP4, EXOG, EXOSC1, EXPH5,
F2RL3, FASTKD2, FBLN5, FBXO5, FCGRT, FER, FHL3, FKBP14, FOLH1, FOXN3, GABRA6, GAPDH, GARNL3, GMEB1, GMEB2, GNGT1, GP5, GPN3, GPR15, GPR45, GPR75, GPX3, GRIA1, GRIA4, GSK3A,
GTF2H1, H2AX, H4C8, HEXB, HGC6.3, HIC1, HOMER2, HRG, HYAL3, IGHV5-78, IHH, IKZF4, INSL3, IPO5, IST1, ITGB3, IVNS1ABP, JAK3, KCNV2, KDM5A, KIAA1549L, KRT19P2, KRT37, LARP4B, LEPR,
LGALS8, LIMK2, LINC00328, LTA, MAGEB4, MAPKAPK2, MCC, MEX3D, MFAP3L, MINAR1, MNAT1, MSC, MYEF2, N4BP1, N4BP2L2-IT2, NCF1C, NCSTN, NEIL1, NET1, NIN, NOL10, NOSIP, NOTCH1, NSUN6, OGFOD1,
OPRM1, OR1G1, ORC6, PBRM1, PCDHB17P, PDE4B, PDS5B, PEAK1, PFDN6, PHGDH, PIAS2, PIAS3, PIK3CG, PIK3R3, PKM, PML, PNLIP, POFUT1, POLH, POLR2J, POMZP3, PPP1R12A, PPP4R3B, PRKD1, PRPF8,
PRPSAP1, PRR7, PRRG2, PTBP1, PTPN21, PYGO1, PYHIN1, QTRT2, RAB15, RAB40B, RAMP3, RARB, RASA3, RBMXL2, RELB, RGS7, RINT1, RLF, RNLS, ROR1, RORB, RP2, RPIA, RPL11, RPL13,
RPL13A, RPL13P5, RPL18, RPL19, RPL23A, RPL24, RPL27, RPL37, RPL6, RPL7, RPLP1, RPLP2, RPS13, RPS19, RPS2, RPS20, RPS23, RPS24, RPS6, RTF1, SAA3P, SAE1, SCUBE3, SEC23B, SEC61A1,
SENP2, SEPTIN8, SERTAD2, SETD2, SFMBT1, SIAH1, SIX5, SKI, SLC10A3, SLC1A4, SLC6A2, SLC9A6, SLCO1B1, SMARCC1, SMC1A, SMG1, SMO, SMR3B, SOX30, SOX4, SP2, SPACA1, SPC25, SPIDR, SPP1,
SPRING1, SPTA1, SRPRA, SSR2, STAC, STAG1, STK25, SUCO, SUSD5, TBX4, TCF3, TCL6, TECR, TEX261, TFPT, TLE4, TMF1, TMOD2, TNFRSF4, TNIK, TNKS, TRAV8-3, TRBC2, TRIL, TRRAP,
TSC22D4, UBA52, UBXN7, USP11, VPS26C, WAC, WASHC4, WDTC1, WNT8B, ZBTB33, ZBTB43, ZBTB6, ZFP64, ZFY, ZNF14, ZNF205-AS1, ZNF428, ZNF551, ZNF574, ZNF609, ZNF75D, ZNF770, ZNF814, ZPR1, ZW10

Gene list: CFTR knockdown 96h HT29
